Set: Tnf Hfl Like Ra-Fls GSE145204 2
Species: Homo sapiens
Database: Enrichr library RNAseq Automatic GEO Signatures Human
Study: GSE145204
Set type: genes differentially expressed between conditions of a GEO RNA-seq study

Up-regulated or higher (250):
BIRC3 MYD88 SHFL CARS1 BNC1 BTG3 SERPINB2 APLF SP100 PCGF5 YRDC TUBE1 RGMB FLRT2 RNF41 RABGGTB NIFK CCPG1 TSG101 DUXAP9 MSC EXOSC6 IFIT5 SAMD9 UHMK1
P3H2 ZNF770 IFIH1 ASNS NUP58 KLHL5 PAPPA2 AP4E1 ATF5 PPP1R15A RAN IFI44 TRAPPC4 NOLC1 PLOD2 IFIT3 MCM7 FBN2 RNF213 LATS2 GART IFIT1 GCLC ADAMTS5 MAPK6
NUAK2 EPSTI1 CMTR1 SLC31A1 TNFRSF11B TGFB2 TRIO DDX60 SMURF1 GARS1 UBE2L6 PSME2 ADGRD1 DTX3L SLC2A1 RAPH1 TAF4B ADGRL4 MARCHF4 PIP5K1A OAS1 IFI30 EIF1B DCAF13 ADAR
RAB32 MOV10 RAI14 SLC7A5 MYC NIP7 OAS3 JUNB PSMB10 UCK2 VEGFA PNRC1 ACVR2A ARPC5 DNAJB4 SNAPC1 OAS2 DDIT3 NRP1 SLC3A2 EIF4A1 GTPBP2 CYCS FARSB TCEA1
RIGI TNFRSF10B XPO6 DRAM1 NAMPT FILIP1L ADM2 NOCT SLC2A3 RARRES1 MASTL DHX58 TNC SNHG32 RHBDF2 PNO1 ZPR1 TMEM47 ADAMTS1 USP18 PSMB9 ZEB2 PATL1 ALDH1A3 BLTP3A
IL33R ATP13A3 UGCG HSPA13 LAP3 ST3GAL1 CDK17 PTX3 EIF1AX EIF2S2 GOT1 DIPK2A TFPI2 TP53 DDX21 FAM110B PARP14 WSB2 SPEN GATA6 B3GALT2 NT5E SEH1L PDCD1LG2 TNFAIP3
NFE2L1 CFB WTAP CLDN1 EPAS1 WARS1 PDE1C UNC5B AFAP1 TAP2 LURAP1L RND3 EFNB2 NAV3 BDNF XAF1 FGF2 DDX60L SLFN5 SLC15A3 SLIT2 SLC7A1 GDF15 ATF3 TRPA1
PRELID3B GHITM SOD2 BDKRB1 RP11-443P15.2 XPO5 RPLP0P2 G0S2 SERPINE1 ARHGEF2 ARHGAP26 CREB3 SCN8A ATF6 SESN2 FJX1 OSTM1 SLC7A11 ABCE1 NFKB2 ARSJ GTPBP4 CDC42EP3 TBC1D23 HSPA5
DDIT4 MAFG DLC1 TXNRD1 CEBPG TMEM41B TRNT1 SLC1A5 IARS1 GDI1 AKNA IL6 EIF5A OASL GADD45A RELB CCL2 PITPNB EIF2AK2 UAP1 H3-3B RGS20 SMIM13 ROBO1 SRXN1
MAP4K3 EIF3J TRIB3 ETF1 TAP1 RAP1GDS1 TNPO1 CCL5 TENM3 PLSCR1 PPIF NEDD9 AP1AR IL15 PARP12 PSMA3 PSMA4 IRF9 NAMPTP1 MOCOS SRGN HSPA9 MID1 PARP9 MTHFD2

Down-regulated or lower (250):
ABCA6, ABCA8, ABHD2, ACSF2, ADA, ADAM12, ADORA1, AHNAK2, AK5, AKAP12, AKR1C3, ALAD, ALDH3A2, ALDOC, AMOT, ANG, ANGPT1, ANGPTL2, ANGPTL7, ANK1, ANKRD28, ANKRD35, ARHGAP6, ARHGEF3, ARHGEF37,
ARMC9, ARNT2, ASAP3, AUTS2, B3GLCT, BCR, BDH2, BICC1, BMP4, BNC2, CA12, CALHM2, CAPN5, CARHSP1, CAT, CC2D2A, CCN3, CCNG1, CD248, CDC25B, CDON, CEMIP, CIT, CLCA2, CMBL,
CMKLR1, COL21A1, CSDC2, CYP1B1, CYS1, DAAM2, DACT3, DENND2A, DENND2B, DIRAS1, DIXDC1, DOK4, DPP4, EEPD1, EHBP1, EHD3, EIF4B, EML1, EMX2, ENPP1, EPHA5, EPHB3, ERCC6, ETV1, EVI2A,
FAM13C, FAM171B, FAM20A, FAXDC2, FBXL2, FBXO32, FES, FKBP7, FOXN3, FOXO1, FUCA1, FUT8, FZD4, GALNT10, GALNT15, GALNT5, GCNT1, GDF5, GLMP, GREM2, GSTM4, GTF2IP4, HECTD3, HIP1R, HRH1,
HSD17B11, HTRA3, IFFO1, IGBP1, IGSF10, IL1R1, IL6R, INMT, INSC, IRAG1, ISM1, KCNK1, KCNK2, KCTD12, KCTD7, KDELR3, KIF3C, KLHL13, LDB2, LMOD1, LPCAT4, LRIG3, LRP11, LSP1, MAF,
MAFB, MAGED1, MALL, MAN1C1, MAP3K14, MEDAG, MITF, MMP14, MRGPRF, MXD4, NEK6, NES, NET1, NHSL2, NHSL3, NIBAN2, NOTCH3, NTNG1, NXN, NYNRIN, OLFML1, OSR1, PC, PCDHGC3, PCYOX1,
PDE5A, PDGFRA, PDGFRL, PDK4, PDLIM2, PGM2L1, PKIA, PKIG, PLAU, PLCD3, PLCE1, PLEKHA2, PLEKHG5, PLXNA2, PLXND1, PODXL, POLR2A, PPFIA4, PPL, PPP1R3C, PRR5L, PTCH2, PXN, PXYLP1, PYGL,
RAB7B, RASL11A, RASSF2, RAVER2, RCAN2, RECK, RETSAT, RGS3, RGS4, RP1-152L7.5, RP11-903H12.5, SALL2, SCARA5, SCD5, SDC1, SEMA3F, SEPTIN6, SETBP1, SFXN3, SH3D19, SHMT1, SLC14A1, SLC17A5, SLC27A3, SLC29A1,
SLC2A10, SLC2A12, SLC44A1, SLC7A8, SMAD6, SMAD9, SMOC1, SNX29, SORT1, SPEG, SPTLC3, ST3GAL5, STARD5, STEAP4, STON1, SYNC, SYNM, TANC2, TCEA3, TENT5B, TEX2, TFDP2, TGFB3, TKT, TM4SF1,
TMEM119, TMEM198B, TMEM200A, TMEM26, TMEM8B, TMT1A, TNFRSF19, TNS1, TNS2, TOB1, TP53INP1, TRIB2, TRIM2, TSPAN11, TTC7A, TUB, UACA, UROD, VSTM4, WIPF1, WNT11, ZCCHC14, ZCCHC24, ZMIZ1, ZNF704
